Organism: Homo sapiens
Source: Harmonizome dataset NIBR DRUG-seq U2OS MoA Box Gene Expression Profiles
Set type: drug perturbation
Association: gene-drug perturbation associations by differential expression of gene following drug perturbation
Measurement: gene expression by RNA-seq

Increased expression (15):
- CIB1 (calcium and integrin binding 1)
- FKBP1A (FKBP prolyl isomerase 1A)
- SERP1 (stress associated endoplasmic reticulum protein 1)
- P4HTM (prolyl 4-hydroxylase, transmembrane)
- RPL31 (ribosomal protein L31)
- RPL37 (ribosomal protein L37)
- MYL6 (myosin light chain 6)
- PRDX2 (peroxiredoxin 2)
- RUVBL1 (RuvB like AAA ATPase 1)
- POLD2 (DNA polymerase delta 2, accessory subunit)
- UCK2 (uridine-cytidine kinase 2)
- NT5DC2 (5'-nucleotidase domain containing 2)
- MRPL36 (mitochondrial ribosomal protein L36)
- VAPA (VAMP associated protein A)
- PPDPF (pancreatic progenitor cell differentiation and proliferation factor)

Decreased expression (14):
ATP11B, MTDH, YBX3, PPP1R2, DELE1, TMEM69, NDUFS1, BLMH, RBM4, PTP4A3, ADORA2B, PCGF3, ERBIN, DYNC1I2

Set: BB-94-HN41_0.1uM
Dose=0.1uM, N-(1-cyclohexyl-2,3-dimethyl-5-oxopyrazol-4-yl)-12-(trifluoromethoxy)-3-oxa-4-azatricyclo[8.4.0.02,6]tetradeca-1(10),2(6),4,11,13-pentaene-5-carboxamide, SMAD-1 inhibitor targeting SMURF1 (Novartis, 92131113)
Link: https://pubchem.ncbi.nlm.nih.gov/compound/92131113
